# CRCGN012_HEPG2_24H:L18

Organism: Homo sapiens
Source: Harmonizome dataset Carcinogenome Chemical Perturbation Carcinogenicity Signatures
Set type: small molecule perturbation
Association: gene-small molecule perturbation associations by differential expression of gene following small molecule perturbation
Measurement: gene expression by L1000 assay

safrole 1.26 um perturbation at 24 h in HEPG2 (Carcinogenome)

Increased expression (23):
- P4HTM (prolyl 4-hydroxylase, transmembrane)
- CARMIL1 (capping protein regulator and myosin 1 linker 1)
- NUDT9 (nudix hydrolase 9)
- GSTZ1 (glutathione S-transferase zeta 1)
- LOC122526780 (uncharacterized LOC122526780)
- ALDOC (aldolase, fructose-bisphosphate C)
- CIAO3 (cytosolic iron-sulfur assembly component 3)
- DYNLT3 (dynein light chain Tctex-type 3)
- ABCC5 (ATP binding cassette subfamily C member 5)
- CSK (C-terminal Src kinase)
- CASP2 (caspase 2)
- ANO1 (anoctamin 1)
- VAV3 (vav guanine nucleotide exchange factor 3)
- ZNF589 (zinc finger protein 589)
- SELENOT (selenoprotein T)
- PCNA (proliferating cell nuclear antigen)
- CHN1 (chimerin 1)
- HNRNPH1 (heterogeneous nuclear ribonucleoprotein H1)
- NCBP2 (nuclear cap binding protein subunit 2)
- DZANK1 (double zinc ribbon and ankyrin repeat domains 1)
- CDC42SE1 (CDC42 small effector 1)
- OSTF1 (osteoclast stimulating factor 1)
- GPATCH8 (G-patch domain containing 8)

Decreased expression (20):
ST6GALNAC2, CCNB2, LDHD, TARBP1, CDKN1B, DNAJA3, IARS2, NGRN, TXNRD1, HMGCS1, EGF, SLC7A5, GDF15, ANKRD10, TOR1A, PDHX, MYH1, BCL2L14, CCL15, CDKN2B
